Organism: Homo sapiens
Source: Enrichr library RummaGEO DrugPerturbations 2025
Set type: genes differentially expressed after treatment with a drug or compound
Resource: https://rummageo.com/

Up-regulated or higher (347):
ABCC5, ABCG2, ABTB3, ACHE, ADAM10, ADGRA1, ADGRG1, AKR1B10, ALAD, ALDH3B1, AMER2, ANKRD34B, ANOS1, APCDD1, ARFIP1, ARHGAP18, ARID3A, ARL2BP, B3GNT3, B3GNT8, B4GALT4, BCL2L1, BLACAT1, BRPF3, BTG1,
C22orf23, CA4, CAPN2, CARD14, CATSPERB, CBX6, CCDC68, CCNG2, CCR1, CD24, CDC42BPG, CDH15, CDK6, CDKL2, CDKL5, CDKN2B, CDPF1, CEACAM5, CGN, CHRD, CHST3, CKAP4, CLDN9, COBLL1, COL6A1,
CORO2B, CPLANE1, CPNE2, CPPED1, CRB1, CREB3L1, CREB3L2, CRYBG2, CSF1, CSGALNACT1, CSRNP1, CSRP1, CTNNB1, CYRIA, DAB2, DAPK1, DAPP1, DCP2, DDIT4, DENND3, DMRTA1, DNASE1, DNM2, DOK4, DPF3,
DTX2, DTX4, DUSP4, DYRK2, EDEM3, EDN1, EDN2, EFNB2, EGLN3, EHBP1L1, ELF5, ELOVL7, ENC1, ENPP1, ENTPD7, EPB41L2, EPHA2, EPN3, ERBB2, ERBB3, ESRP1, F11R, F2R, FAF2, FAM135A,
FAM171B, FAM20C, FBXW10, FBXW10B, FCHO2, FGFBP1, FHIP2A, FMNL1, FZD2, GALNT6, GATA6, GLDN, GLYAT, GPR153, GPRC5C, GRHL3, GTF2IRD1, GYG2, H2BC14, HCAR1, HCAR3, HDAC7, HEXIM1, HIP1R, HOXA9,
HPS3, HRCT1, ID1, ID2, IGDCC3, IGFBP3, IGFBPL1, IL1R1, INAVA, INF2, IQGAP1, IRF6, IRF9, ITGA3, ITGB4, ITGB6, ITPRIPL2, ITSN2, JAZF1, JRK, KCNC3, KCNK13, KHNYN, KIAA0513, KIFC3,
KLF12, KLF13, KLF5, KLF6, KRT17, KTN1, LAMB1, LATS2, LEPROT, LGALS3BP, LHFPL2, LHX2, LIMA1, LIMD2, LIMK2, LIPH, LMO7, LRP11, LRRC8A, LYNX1-SLURP2, LYSMD4, MAB21L4, MACC1, MAL2, MBNL1,
MEAK7, MELTF, MKLN1, MKNK1, MOB1A, MPZL2, MPZL3, MSX2, MTHFR, MXD4, MYADM, MYL12A, MYO6, MYORG, NABP1, NCF4, NCOA3, NEBL, NECTIN4, NEDD4L, NEDD9, NES, NFRKB, NHSL3, NIPAL2,
NOTCH3, NPIPB6, NR3C1, NT5C1B-RDH14, OAS1, OLFML2A, OSBPL10, P2RY6, P4HA2, PALLD, PANK3, PAQR7, PARP9, PCDH1, PCTP, PDCL, PDE9A, PDXK, PEDS1, PIGU, PLEKHA2, PLEKHF2, PLEKHH2, PLXNB2, PNKD,
POGLUT3, PPARG, PPFIBP2, PPL, PPP6R3, PRKCH, PRKCSH, PROM2, PRRT1B, PRSS8, PSCA, PSORS1C1, PTK7, PTPN12, PTPRU, RAB27B, RAB3D, RAB3GAP1, RAB8B, RALB, RALGPS1, RAP2C, RARG, RBBP8NL, RETSAT,
RHOQ, RIMS3, RNF141, RNF144B, RNF19A, RNF224, ROCK1, RORC, RRBP1, RTL5, S100A10, S100A11, S100A4, S100A6, S1PR4, SACK1A, SAMD9, SCCPDH, SCN1B, SGPL1, SGSM1, SH2D4A, SHROOM1, SLC16A5, SLC17A5,
SLC2A6, SLC35A1, SLC44A2, SLC4A11, SLC9A1, SMAD6, SMIM5, SMTN, SNCAIP, SOS2, SOWAHB, SOX13, SP6, SPAM1, SPINT1, SPIRE2, SPRY1, SRSF5, SSH3, ST14, STAM2, STBD1, SUSD1, SUSD6, SWAP70,
SYCP2, SYNGAP1, SYNGR3, TAB2, TACC1, TBC1D2B, TCAF1, TCF7L1, TEAD3, TGFB2, TGFBR2, TGFBR3, THBD, TIMP2, TJP2, TMBIM1, TMEM131L, TMEM139, TMEM45B, TMEM65, TMEM87B, TMTC2, TNFRSF1A, TNXB, TOB2,
TPST1, TTYH3, TUBB2A, TUFT1, UACA, UBE2E3, UNC13D, USP2, VASP, VGLL4, VIPR2, VPS54, WDFY1, WNT7B, WSCD1, YWHAZ, ZDHHC1, ZFAND3, ZNF254, ZNF469, ZNF532, ZNF774

Down-regulated or lower (494):
GREB1, URB2, FAXDC2, ABHD2, SF3A3, ISYNA1, GGA2, UTP20, TOMM40, APEX1, POC1B, PCNA, PAK1IP1, ATP11C, MACIR, CUEDC1, EEF1E1, LARS1, HDDC2, SERBP1, ADO, DSCC1, HPDL, FASLG, DEPTOR,
LRRFIP1, ADSL, NEIL2, UTP4, PNO1, RET, PUS1, C1orf226, GTF3A, CFAP99, RAN, DYNC2LI1, CCM2L, MRPL30, SLC1A2, NBPF4, CTNNA3, KRT13, FMN1, STARD10, MYB, COPS9, EIF3G, CELSR2, TFRC,
SFXN2, AK8, COX7A2L, PFKM, PRMT5, PLOD2, GPD1L, QSOX2, PYCR3, HAUS1, ASB13, MAK16, GINS2, COA7, TOMM70, NOP56, TMA16, FAM120C, SLC19A2, ARMCX4, AEN, ANKRD16, MREG, BYSL, MANEAL,
TRNT1, KRT9, GTPBP10, SLC17A9, POLR1B, KRT19, SLC14A1, GPR68, CCT2, TMCC1, NELL2, SPOUT1, TMPRSS4, RABEP1, ST8SIA6, FREM2, COX6C, GINS3, ZCCHC7, NAF1, GUCY1A1, UBE2Q2, SIAH2, NR5A2, UBIAD1,
TBKBP1, CAND1, QTRT2, RLN1, EIF3B, NEU3, DOK1, NUDT15, ARMC10, SLC2A1, ADAMTS9, MAT1A, EID1, AK3, ACOD1, RPRD1A, RARA, WDR74, FAM216A, METTL1, TMEM164, BOP1, MAP6D1, MYBBP1A, PKIB,
WDR35, PRR3, DBF4, NMRK1, LDLR, THSD4, RNF150, CHCHD3, ADCY8, SGK3, MYBL1, SLC22A5, ILF2, NIP7, SSB, H1-2, WDR12, METTL8, CHEK1, MSH6, RFC3, RNF223, WDFY4, GPR65, MMS22L,
EIF2S1, NOL8, CD44, IL27RA, PPAN-P2RY11, SLC1A1, MRPL3, NUP35, ANKRD42, RGS22, NARS2, TLCD3A, BRCA1, FEN1, RAB31, COL12A1, POGLUT1, AMPD2, ADAT2, FKBP4, SERPINF2, UTP18, CCT8, CCT3, SFXN4,
TIMM8A, ZNRF3, PEX11A, SYNCRIP, STC2, SLC35F6, EIF3E, TAF4B, CCT5, XBP1, MBOAT1, EXOSC2, TMEM229B, CISH, THYN1, DEK, BRIX1, NOC3L, RRP9, RCL1, RPP40, ATP13A3, DRD4, AFMID, PPIF,
TASOR2, ZMYND11, PCDH10, ADIPOR1, RAPGEFL1, HSPA8, SLC25A15, BAG3, THAP12, UBE2V2, POLR3H, SLC26A2, TIPARP, RAB37, PTDSS1, NOP58, ALDH1B1, NTAQ1, PRAF2, PRMT6, MRPL12, HSCB, TBPL1, SRSF7, MRPL15,
REV3L, KCNK6, GRIK3, FOXN1, PPM1K, UCK2, VXN, EXOSC5, ULK1, EIF3M, MRPL13, TRMT61A, NMRAL1, SOCS3, HLA-DRB1, C5AR2, RERG, EEIG1, PSMG1, RUVBL1, TPD52L1, LAPTM4A, LCMT1, PUM3, INO80B,
STARD13, NRIP1, DDIAS, SLC9B2, POLD2, DPH2, ABAT, RPL7L1, HADH, GTF2F2, DDX18, TMEM120B, GART, TOE1, IL17RB, CYP26B1, RAI1, DCTN5, POLE3, GAB2, AACS, CALCR, DNAJC12, CCT6A, FNIP2,
NASP, HIGD1A, KBTBD6, CCDC88C, SLC25A24, FTSJ3, RPF2, KDM4B, COA4, HLF, SLC22A4, PELP1, IPO4, EIF2B3, GPR139, IFRD2, DUS2, ENTR1, TMPRSS3, DIRAS2, AMOTL1, CHEK2, ZNF516, FKBP5, NT5C3A,
SUSD4, RAB39B, RAP1A, ANXA7, PLA2G12A, RAB30, SLC7A5, RBM24, AP1B1, AMZ1, SYTL4, SLC25A32, TMEM231, TFAP4, DTD2, PGLYRP2, ALDH3A2, NHERF1, MCM6, NOS1AP, MAPT, RRS1, DDX56, GPN3, MCM7,
H2AC25, MCM4, SYNDIG1, RPL15, EIF4A2, WDR3, MRPL17, TIMM17A, CHRNA5, SMOC2, GSC, PLIN1, JAK2, CDCA7L, KHK, ABCE1, LARP1, GLB1L2, KATNB1, CMSS1, EPS15L1, GCH1, MAD2L1, PNPT1, CES2,
HLA-DRB5, CDC6, RLN2, DTL, OLFML3, IGFBP4, PAICS, PTPMT1, KIT, JMJD4, ZNF239, RRP12, DDX10, DSCAM, SLC29A1, SOBP, CIAO2B, CCDC86, ARL3, DHRS2, ARMC6, ZNF488, CCT4, DDX28, SMTNL2,
SRSF8, EGR3, FARSB, WDHD1, DNAJC5, MATK, EEF2KMT, COASY, NLE1, NCBP2, MYOF, UNC119, ATRIP, CDCA7, TTF2, FAM3C, CTSD, DIMT1, HCK, A4GALT, SLC24A3, EARS2, FOXC1, UNG, CFAP36,
TIFA, HPRT1, FOXK2, SCFD2, TOMM20, DCAF13, TRA2B, PDCD2L, GMPS, PDCL3, RUVBL2, AGPAT5, TEX2, HDAC11, CA12, USP35, ELP2, DNAAF1, RIOK1, SAMD15, SCNN1B, GPATCH4, SEMA3B, MTFP1, THNSL1,
AIMP2, FCMR, HOOK2, LARGE1, NUDCD1, WRN, MCM3, ADCY9, RCBTB1, UBE2E1, VWF, RSL1D1, ICMT, SLC37A3, ALKBH2, MTHFD1, AHCTF1, TTC27, RRP1B, C6orf120, HIF1A, ANAPC7, IL17D, PPY, WDR75,
SLC47A1, FAAP100, PPIL1, CYCS, SCNN1G, CYB5D1, CHD1, PWP2, TIAM1, MED13L, MINDY1, MEPCE, TIPIN, IL6ST, MOCOS, CIAO1, BOD1, NEDD1, CYB5A, OSTF1, SMYD5, OPN3, DPM2, KIF21A, NXNL2,
OGFOD1, POLR1G, UHRF1, MRTO4, MCM10, SVIL, TMED8, ADAMTS12, PA2G4, KCNK5, PFAS, DHODH, CHDH, DKC1, KICS2, NAT8, NT5C2, WWC1, QSER1

Gene set: GSE95302 2 V 3 TAMOXIFEN HUMAN
Study: GSE95302
